Gene list: Cell-Based Restores Inducible Anosmia GSE124443 1
Species: Mus musculus
Database: Enrichr library RNAseq Automatic GEO Signatures Mouse
Study: GSE124443
Set type: genes differentially expressed between conditions of a GEO RNA-seq study

Up-regulated or higher (250):
2810459M11Rik, Abtb3, Ackr3, Adgrf1, Adm2, Alas1, Aldh1l2, Alox12, Alpl, Amt, Arg1, Arhgap27, Asns, Atp2b1, B3gnt7, Bdh1, Blmh, Bmp2k, Bmp7, Bmpr1b, Bpifa1, Bpifb3, Bzw2, C2cd2, Calb2,
Calml4, Card14, Cbr2, Ccdc8, Ccl6, Ccl9, Ccnb1ip1, Ccnl2, Cd177, Cd59b, Cdhr18, Cdhr4, Cdo1, Cebpa, Cep83, Cep85, Cfap144, Chd9, Chrnd, Cibar2, Clcn2, Cldn2, Cntn4, Cotl1, Cracdl,
Creg1, Csf3, Ctbp2, Cth, Ctnnal1, Dennd2c, Dnah5, Dnmt3a, Dnmt3b, Dpy30, Dynlrb2, Eef2k, Eepd1, Eno1b, Epb41, Epcam, Ephb2, Ercc1, Esrp2, Exoc3l4, F2rl1, Fads1, Fbln1, Fgf12, Fgf21,
Fkbp4, Fmo6, Folr1, Frmd4b, Fstl5, Fut1, Rufy3, Galnt10, Garem1, Gars1, Gas2, Gas7, Gipc2, Gjb2, Gjc1, Gm10259, Gm12112, Gm14480, Gm21596, Gm28035, Gm3375, Gm5828, Gm5855, Gm6685, Gm7224,
Gm8494, Gm8797, Gm9260, Gmpr, Gpc1, Gpd2, Gpt2, Grb10, Hcar2, Hdgfl3, Hpse2, Hspa1a, Hspa1b, Hunk, Igfbp2, Igsf3, Igsf9, Il1a, Il1r1, Irs2, Jup, Kcnk1, Kcnq1, Kctd11, Kif21b,
Kpna2rt, Lad1, Lck, Lgals7, Lgr5, Limd2, Mall, Maob, Mb21d2, Mdk, Mef2c, Mest, Mfsd12, Mfsd2a, Mrpl37, Mst1r, Mthfd2, Mtr, Mtus1, Myl7, Nck2, Ncoa1, Ncoa4-ps, Ndrg1, Neurl4,
Nfe2l3, Nt5c1a, Nt5c2, Nt5dc2, Olfm4, Opn3, Pabpc4, Papss2, Pcdh7, Pck2, Pcolce2, Pgam1-ps2, Pgap4, Phf10, Pitx1, Plaur, Plekhf2, Plp2, Ppa1, Prmt7, Prnd, Prob1, Prodh, Prom1, Ptprr,
Pttg1, Pycard, Rab15, Rab8b, Rabggta, Rbpms, Rcc1, Reep1, Rgn, Rgs3, Rin2, RP23-74O12.8, RP24-160I20.1, Samd5, Scarb1, Scn9a, Sdk1, Sema4b, Sema5a, Serinc2, Serpinb10, Sfn, Sfrp1, Slc15a2, Slc16a6,
Slc17a9, Slc19a1, Slc1a4, Slc25a33, Slc26a1, Slc29a2, Slc2a4, Slc31a1, Slc35g2, Slc3a2, Slc66a2, Slc6a9, Slc7a3, Slc9a2, Slco5a1, Sntn, Sox15, Spata18, St3gal6, St6galnac2, Stmn2, Stmn3, Stmn4, Susd1, Tcf4,
Tcim, Tenm3, Tent5c, Tiparp, Tln2, Tmc5, Tmem212, Tmem63a, Tmprss6, Tnfaip2, Tpm2, Trib3, Trim66, Trip10, Ttpa, Ube2j2, Ubtd1, Vsnl1, Wfdc17, Wfdc18, Xylb, Yars1, Zfp710, Zfta, Zswim5

Down-regulated or lower (250):
Abcb1a, Abcb1b, Abcc4, Abhd2, Adam32, Adam9, Adamts5, Adgrg6, Adgrl3, Aebp1, Aff2, Agpat5, AIM1, Akr1b10, Ank3, Anks1b, Ano3, Aopep, Apc2, Arhgef4, Arl5a, Arnt2, Atoh8, Atp6v0e2, B3galt1,
BC029722, BC100451, Bloc1s2, Bmper, Bscl2, Ca13, Cacnb2, Capsl, Casp12, Casp14, Cav2, Cavin2, Ccdc9b, Ccnd2, Ccng1, Cd14, Cd24a, Cdh13, Cdkn2a, Cdon, Celf4, Ces2g, Cfap36, Chic1, Chrm3,
Ckap2, Clip4, Cnga1, Col5a1, Cox6b2, Cpped1, Cpt1c, Crebl2, Cst6, Cyp2u1, Cyyr1, Ddit4l, Def8, Dhx40, Dmrt2, Dpp7, Dpy19l1, Dscaml1, Dtna, Dync2i1, E230025N22Rik, Efemp1, Epb41l4a, Ephx1, Epm2aip1,
Ercc5, Ereg, Eva1c, Fads6, Fam13b, Fat4, Fgf13, Foxa1, Frmpd4, Fzd5, Gadd45g, Garnl3, Gata2, Gimap9, Glt1d1, Glt8d2, Gm10600, GM10715, GM10717, GM10719, GM10720, GM10721, GM10722, GM10800, GM10801,
GM11168, Gm15515, GM17535, GM21738, Gm5124, Gm6710, Golim4, Gpc6, Gpr176, Gpr85, Gprin3, Gria3, Gsn, Gucy1a2, Gvin1, Gxylt2, Herc3, Hmgn3, Hoxa1, Hprt1, Igll1, Igsf1, Il15, Inka2, Irak1bp1,
Irx2, Isl1, Ism1, Itga8, Itih2, Kazald1, Kctd10, Kif1a, Mpp1, Klhdc8a, Klhl22, Klhl32, Klra4, Klra8, Lhx9, Lrrc73, Map3k12, Matn4, Mcpt8, Mctp1, Mppe1, Mrgpre, mt-Co3, Mybl1, Ncoa4,
Nell2, Nkain2, Nkx2-9, Nox4, Npnt, Npr3, Nt5e, Id3, Or4f62, Orai2, Padi2, Pam, Parp3, Pate14, Pbx1, Pcolce, Peg10, Peg12, Pidd1, Pik3r1, Pip5k1b, Plcl2, Plekhh2, Plekhs1, Pmm1,
Ppp2r2b, Prps2, Pgf, Ptprd, R3hdml, Rab30, Rasgrp3, Rgs17, Rpgrip1l, Rps27l, Runx2, Samtor, Scn1b, Sdc4, Selenow, Selp, Sema4f, Serpinb8, Serpinb9, Spp1, Sh3glb2, Slc16a10, Slc25a24, Slc35a5, Slco2a1,
Slfn9, Smpdl3b, Smurf2, Socs5, Sorbs2, Sptan1, St3gal3, St3gal4, Stk10, Sulf2, Sytl5, Taf6, Tanc2, Tbx3, Tcea3, Tceal8, Tceal9, Thsd7a, Thyn1, Timp2, Timp3, Tlr3, Tm2d2, Tmem163, Tmem176a,
Tmem86a, Tnfrsf26, Tnfrsf9, Tnip3, Tob1, Tom1l2, Trim30a, Trim30d, Trp53inp1, Ttc28, Twist1, Uggt2, Unc13c, Unc5b, Usp46, Vnn1, Wnt5a, Zbtb20, Zfp1009, Zfp365, Zfp429, Zfp874a, Zfp950, Zfp970, Zfpm2
